Compound: metamizole sodium
Species: Homo sapiens
Database: DSigDB
Evidence: expression signature from Connectivity Map microarrays

Down in PC3 cells (2):
LINC00273, GINS4
